Organism: Homo sapiens
Source: Enrichr library LINCS L1000 Chem Pert
Set type: genes differentially expressed after treatment with a drug or compound
Resource: https://clue.io/

Up-regulated or higher (28):
ACD, ACTL7A, ADARB1, AKIRIN2-AS1, AKR1A1, AMDHD2, ARHGEF18, BEX4, CYP11A1, DICER1, DNMT1, EDEM1, ENDOU, FSD1, GABPB1, KDR, KIAA0894, MEAK7, MLEC, NALF2, NPAS1, PGAM1, PHC1, PPFIBP1, SMYD3,
SNRPD3, USP15, WASHC3

Down-regulated or lower (37):
- AIF1 (allograft inflammatory factor 1)
- ARFRP1 (ARF related protein 1)
- ASMT (acetylserotonin O-methyltransferase)
- ATP2B1 (ATPase plasma membrane Ca2+ transporting 1)
- ATP6V1F (ATPase H+ transporting V1 subunit F)
- BHMT2 (betaine--homocysteine S-methyltransferase 2)
- BUB1 (BUB1 mitotic checkpoint serine/threonine kinase)
- C6orf47 (chromosome 6 open reading frame 47)
- C6orf62 (chromosome 6 open reading frame 62)
- CDC14B (cell division cycle 14B)
- CDC42EP1 (CDC42 effector protein 1)
- CENPM (centromere protein M)
- COPZ2 (coat protein complex I subunit zeta 2)
- CPA2 (carboxypeptidase A2)
- CUL4A (cullin 4A)
- DLEC1 (DLEC1 cilia and flagella associated protein)
- DPF2 (double PHD fingers 2)
- ENPP1 (ectonucleotide pyrophosphatase/phosphodiesterase 1)
- ERVMER34-1 (endogenous retrovirus group MER34 member 1, envelope)
- FGA (fibrinogen alpha chain)
- FUT9 (fucosyltransferase 9)
- GFPT2 (glutamine--fructose-6-phosphate transaminase 2)
- GHITM (growth hormone inducible transmembrane protein)
- GTF2E2 (general transcription factor IIE subunit 2)
- HLF (HLF transcription factor, PAR bZIP family member)
- HLTF (helicase like transcription factor)
- HMBS (hydroxymethylbilane synthase)
- NPM1 (nucleophosmin 1)
- NPRL3 (NPR3 like, GATOR1 complex subunit)
- NT5DC2 (5'-nucleotidase domain containing 2)
- PLEKHH3 (pleckstrin homology, MyTH4 and FERM domain containing H3)
- ZC3H7B (zinc finger CCCH-type containing 7B)
- ZNF839 (zinc finger protein 839)
- ZNF862 (zinc finger protein 862)
- ZPBP (zona pellucida binding protein)
- ZSCAN12 (zinc finger and SCAN domain containing 12)
- ZYX (zyxin)

Gene list: CPC008 HCC515 6H-mw-a1-14 brd-k32010074-10.0
